# BRD-K73319509_-666_MDST8_6.0_h_40.0_um

Organism: Homo sapiens
Source: Harmonizome dataset LINCS L1000 CMAP Signatures of Differentially Expressed Genes for Small Molecules
Set type: small molecule perturbation
Association: gene-small molecule associations by differential expression of gene following small molecule perturbation
Measurement: gene expression by L1000 assay

Increased expression (59):
SKP1, GPM6B, SCGB2A2, LAMP3, GNLY, MCOLN1, PIN1, SNX13, MARCKS, SCGB1D2, MAN1A1, CNPY3, EFHD1, ZDHHC11, VEGFA, ADGRF5, TMEM45A, SPRED2, ADM, TPD52, NTS, AMIGO2, ZNF586, SDC1, CD8A,
DDX21, SELENOP, DHRS2, AZGP1, CXCL14, THBS2, BTG3, INPP4B, CRABP2, GATA3, QPCT, ZNF91, IGL, ST6GALNAC5, CEACAM6, TSPAN13, CCND2, RAI14, RFX5, HLA-DQA1, CA2, ADGRG1, ADA, 1060P11.3, PEG10,
LRRC15, PPP1R3C, MYBL1, PLCB1, PELI1, GLO1, ST6GAL1, THY1, ANKRD36B

Decreased expression (46):
RELN ZCCHC24 IGF2BP3 EHD1 ABCC4 NQO1 ASRGL1 PDLIM4 TAGLN2 F3 HSPB8 BAG3 CST3 C1R EGFR HSPA8 S100A2 C6orf62 PRR7 IMPA2 ODC1 BAD TPSAB1 CLEC2B FOLR1
MMP7 SLC4A4 BASP1 FLNA CADM1 AKR1B10 PLTP PKM IRS2 G3BP1 TENT5A ENO1 YTHDF1 BIN1 CYTL1 MTCL1 WFDC2 SCGB2A1 TPSB2 TLE1 ALDH3A1
